Gene list: RTN3
Species: Homo sapiens
Database: Harmonizome dataset CM4AI KOLF21J CRISPRi Gene Perturbation Atlas
Description: reticulon 3. This gene belongs to the reticulon family of highly conserved genes that are preferentially expressed in neuroendocrine tissues. This family of proteins interact with, and modulate the activity of beta-amyloid converting enzyme 1 (BACE1), and the production of amyloid-beta. An increase in the expression of any reticulon protein substantially reduces the production of amyloid-beta, suggesting that reticulon proteins are negative modulators of BACE1 in cells. Alternatively spliced transcript variants encoding different isoforms have been found for this gene, and pseudogenes of this gene are located on chromosomes 4 and 12. [provided by RefSeq, May 2012] (NCBI Entrez Gene Database, 10313)
Set type: gene perturbation
Association: gene-gene perturbation associations by differential expression of gene A following perturbation of gene B
Measurement: gene expression by RNA-seq

Increased expression (226):
UBXN10, CCDC17, S100A14, ROM1, KLHL1, GJA3, MYH2, OAZ3, SPATA22, GPR162, OAF, PRDM16, CPB2, NEU4, GPR22, TBC1D26, H4C12, ETV3L, POU3F2, BBC3, AMHR2, SLC6A18, LILRA4, INHBC, ERVFRD-1,
DPF3, ZNF436, CAPN14, LTBP2, LIX1, MEP1B, ZSWIM2, LRRD1, DNAJC5G, SPDYE4, CPT1A, TMEM100, C11orf87, GFAP, OLIG3, SIGLEC9, SLC30A6, TNIP3, MYBPC3, PGBDF, PCDHB6, VWA5B2, OR52H1, DUXB, KLRK1,
CD1D, ANKRD22, CAMP, ADIPOQ, UGT1A9, TRIM77, PTP4A1, LOC124901872, LOC122539214, MYOCOS, ALPG, IRAG2, EIF2S3B, ELFN2, PNLIPRP3, TRPC7, SIM1, TCIM, CABCOCO1, CFAP157, RPS21-DT, SPMIP3, LOC124906010, SHLD3, H3C14,
IHO1, ARMH2, CBY2, ELOA2, DUSP9, KRT80, CEACAM8, FRK, OOSP1, BLNK, GLIPR1L2, CACNG2, TATDN1, CFAP100, SLAMF6, MYH14, MS4A5, PRPF38A, HTR3C, C20orf202, NEURL3, TRIM31, MASP1, CYLC1, TMEM40,
RTL1, FAM228A, DYNLRB2, ZIC4, ADAMTSL2, CLCA1, F11, TBC1D10C, WFDC8, PSKH2, MAB21L3, GABRR1, CGB7, CAGE1, TEX19, SMIM23, CRYBB3, POTEF, DDX4, SP100, ACKR1, LIMS3, ZMYND10, SLC6A12, PCDHGB5,
DNAJB13, RGCC, ANKS4B, TSPYL1, GPR68, PRTN3, TRIM7, DEFB135, SLA, FKBP1C, GOLGA8K, LY6G6C, CDH17, DEFA5, KLK12, ASTL, SVOP, ANTXRL, BATF2, ANKRD55, DMRT1, SIGLEC15, GSTA1, KRTAP2-3, GREM2,
OR10G3, IKZF3, MPP4, CDH22, ANKRD30A, GPD1, LOXL4, C5orf46, POPDC2, IL17D, PPP1R3A, ANXA9, KLLN, MUC20, KCNE4, PIK3R6, PF4V1, KCNE2, CPB1, TEX35, SDSL, LGR5, TMEM86B, GLRA3, VAMP8,
MYH3, SFTPD, TMCO1, HLA-G, MS4A4E, HTATSF1, C10orf90, DPRX, AVEN, SPTBN2, UBE2Q2, C19orf85, NWD1, TRANK1, RAPGEF4, ARPC1A, KAZN, ERGIC2, TMEM256, POLDIP3, MEIOC, IRAK4, NAXE, MYCBP2, CMSS1,
PHLDA1, AR, PPP1R3B, CLPP, ZNF507, CRTC3, PDK1, SMIM20, BICDL2, UNG, USP38, PFKFB2, LIAT1, MTMR12, PCBD1, SLC35E3, VPS16, C6orf62, UBE2I, PROX1, ABCB6, ZNF576, IFITM3, MAP2K3, PEX1,
HEATR6

Decreased expression (116):
- CBX4 (chromobox 4)
- MRO (maestro)
- RAPGEF3 (Rap guanine nucleotide exchange factor 3)
- SLC26A7 (solute carrier family 26 member 7)
- UBL7 (ubiquitin like 7)
- IGSF3 (immunoglobulin superfamily member 3)
- ARMC2 (armadillo repeat containing 2)
- ANAPC15 (anaphase promoting complex subunit 15)
- CYB5R3 (cytochrome b5 reductase 3)
- VANGL1 (VANGL planar cell polarity protein 1)
- ST8SIA3 (ST8 alpha-N-acetyl-neuraminide alpha-2,8-sialyltransferase 3)
- EIF4G2 (eukaryotic translation initiation factor 4 gamma 2)
- CORIN (corin, serine peptidase)
- GDAP1L1 (ganglioside induced differentiation associated protein 1 like 1)
- WDR72 (WD repeat domain 72)
- SGMS2 (sphingomyelin synthase 2)
- S1PR1 (sphingosine-1-phosphate receptor 1)
- STAR (steroidogenic acute regulatory protein)
- FMO1 (flavin containing dimethylaniline monoxygenase 1)
- ADAM15 (ADAM metallopeptidase domain 15)
- MID2 (midline 2)
- NLGN1 (neuroligin 1)
- H2BC12 (H2B clustered histone 12)
- DDR2 (discoidin domain receptor tyrosine kinase 2)
- C1orf74 (chromosome 1 open reading frame 74)
- PLCL1 (phospholipase C like 1 (inactive))
- TNNC1 (troponin C1, slow skeletal and cardiac type)
- NRDE2 (NRDE-2, necessary for RNA interference, domain containing)
- OGT (O-linked N-acetylglucosamine (GlcNAc) transferase)
- TMC1 (transmembrane channel like 1)
- RDH16 (retinol dehydrogenase 16)
- MICAL2 (microtubule associated monooxygenase, calponin and LIM domain containing 2)
- PCDHGA11 (protocadherin gamma subfamily A, 11)
- GGT1 (gamma-glutamyltransferase 1)
- PODNL1 (podocan like 1)
- PTGER3 (prostaglandin E receptor 3)
- KCNJ8 (potassium inwardly rectifying channel subfamily J member 8)
- GALNT9 (polypeptide N-acetylgalactosaminyltransferase 9)
- IFI6 (interferon alpha inducible protein 6)
- PLIN4 (perilipin 4)
- MYT1L (myelin transcription factor 1 like)
- SERTM1 (serine rich and transmembrane domain containing 1)
- ATG4A (autophagy related 4A cysteine peptidase)
- AXDND1 (axonemal dynein light chain domain containing 1)
- FAM222A (family with sequence similarity 222 member A)
- JSRP1 (junctional sarcoplasmic reticulum protein 1)
- HSD17B1 (hydroxysteroid 17-beta dehydrogenase 1)
- CLDN34 (claudin 34)
- MAP6 (microtubule associated protein 6)
- CRYBA1 (crystallin beta A1)
- PLPP4 (phospholipid phosphatase 4)
- SDS (serine dehydratase)
- TMEM272 (transmembrane protein 272)
- CLRN1 (clarin 1)
- CASQ1 (calsequestrin 1)
- SLC22A25 (solute carrier family 22 member 25)
- DMBX1 (diencephalon/mesencephalon homeobox 1)
- GNPTAB (N-acetylglucosamine-1-phosphate transferase subunits alpha and beta)
- ARHGEF38 (Rho guanine nucleotide exchange factor 38)
- CASS4 (Cas scaffold protein family member 4)
- G0S2 (G0/G1 switch 2)
- TMEM179 (transmembrane protein 179)
- FOXI3 (forkhead box I3)
- PGLYRP1 (peptidoglycan recognition protein 1)
- AP3M1 (adaptor related protein complex 3 subunit mu 1)
- GDF3 (growth differentiation factor 3)
- RBSN (rabenosyn, RAB effector)
- PFKM (phosphofructokinase, muscle)
- ADPRH (ADP-ribosylarginine hydrolase)
- TRAM1L1 (translocation associated membrane protein 1 like 1)
- ADAM28 (ADAM metallopeptidase domain 28)
- TAF15 (TATA-box binding protein associated factor 15)
- TSC2 (TSC complex subunit 2)
- CBLN1 (cerebellin 1 precursor)
- ATOX1 (antioxidant 1 copper chaperone)
- CCT6B (chaperonin containing TCP1 subunit 6B)
- KCTD9 (potassium channel tetramerization domain containing 9)
- SERGEF (secretion regulating guanine nucleotide exchange factor)
- PTGR2 (prostaglandin reductase 2)
- RTN3 (reticulon 3)
- UQCC5 (ubiquinol-cytochrome c reductase complex assembly factor 5)
- LPCAT1 (lysophosphatidylcholine acyltransferase 1)
- SLC4A4 (solute carrier family 4 member 4)
- STK3 (serine/threonine kinase 3)
- SMG1 (SMG1 nonsense mediated mRNA decay associated PI3K related kinase)
- GALT (galactose-1-phosphate uridylyltransferase)
- FTCD (formimidoyltransferase cyclodeaminase)
- CERS6 (ceramide synthase 6)
- FCGRT (Fc gamma receptor and transporter)
- ATL3 (atlastin GTPase 3)
- ZNF620 (zinc finger protein 620)
- SACK1D (scaffolding CK1 anchoring protein D)
- ZNF813 (zinc finger protein 813)
- EIF2AK1 (eukaryotic translation initiation factor 2 alpha kinase 1)
- RPUSD2 (RNA pseudouridine synthase domain containing 2)
- ADCY8 (adenylate cyclase 8)
- SLCO5A1 (solute carrier organic anion transporter family member 5A1)
- NPIPA1 (nuclear pore complex interacting protein family member A1)
- REM2 (RRAD and GEM like GTPase 2)
- GLMP (glycosylated lysosomal membrane protein)
- AGAP5 (ArfGAP with GTPase domain, ankyrin repeat and PH domain 5)
- MAGI1 (membrane associated guanylate kinase, WW and PDZ domain containing 1)
- LSR (lipolysis stimulated lipoprotein receptor)
- NBDY (negative regulator of P-body association)
- TMEM158 (transmembrane protein 158)
- CAMSAP1 (calmodulin regulated spectrin associated protein 1)
- L1CAM (L1 cell adhesion molecule)
- BIVM (basic, immunoglobulin-like variable motif containing)
- TNFRSF8 (TNF receptor superfamily member 8)
- ARFGAP2 (ARF GTPase activating protein 2)
- SLC6A15 (solute carrier family 6 member 15)
- LRGUK (leucine rich repeats and guanylate kinase domain containing)
- SRRM3 (serine/arginine repetitive matrix 3)
- LSG1 (large 60S subunit nuclear export GTPase 1)
- GPR27 (G protein-coupled receptor 27)
- ZNF146 (zinc finger protein 146)
